# Acetazolamide-250 mg/kg in Corn Oil-Rat-Liver-1d

Organism: Rattus norvegicus
Source: Enrichr library DrugMatrix
Set type: genes differentially expressed in rat or human cells and tissues after a compound
Resource: https://ntp.niehs.nih.gov/drugmatrix/

Up-regulated or higher (296):
Abcb6, Abhd8, Acox3, Acp2, Acsl4, Adamts1, Adi1, Agxt2, Akr1c14, Akr1d1, Alad, Alas2, Alb, Ankrd13c, Apcs, Apoa2, Apoa5, Apoe, Araf, Arf4, Arf5, Arg1, As3mt, Asgr1, Tat,
Atp1b1, Atp2b1, Atp5pb, Atp5po, Avpr1a, Babam2, Barhl1, Bcas2, Bri3, Btg2, Bud31, Bzw1, C17h6orf62-ps1, C2, C4bpa, C4bpb, C5h1orf210, C9, Cand1, Ccl6, Cd14, Cd302, Cdc42, Cdc50a, Cdh1,
Cdo1, Cela1, Cept1, Cfi, Churc1, Cib1, Cideb, Cisd1, Clp1, Clpx, Cltc, Comt, Cp, Cpq, Crem, Crot, Csde1, Ctsl, Cxcl1, Cxxc5, Cyb5b, Cyp1a2, Cyp2a2, Cyp2c11, Cyp2c22,
Cyp2c6, Cyp2e1, Cyp51, Cyp7a1, Dcxr, Decr1, Depp1, Diaph1, Dmgdh, Dnaaf9, Dnajc15, Dpyd, Dram2, Dusp11, Dusp2, Dusp7, Echs1, Enpep, Enpp1, Erlin1, F10, F5, Fabp1, Fabp7, Fem1b,
Fmo1, Fmo5, G6pc1, Gadd45gip1, Gc, Gck, Gclm, Gda, Gdi2, Gjb1, Glul, Glyatl2, Gnmt, Gnpnat1, Golga7, Gpha2, Grpel1, Gsap, Gsta3, Gstp1, Hacd2, Hadh, Hao2, Havcr1, Hnrnpk,
Hprt1, Hsbp1, Hsd17b6, HSD3B, Hspa8, Hspb8, Hspe1, Il1rap, Immt, Insig2, Irf2bpl, Itih3, Itih4, Kat2b, Kcna2, Klf4, Pnp, Lamp2, Ldhal1, LOC120101643, LOC498277, LOC685548, Lrp11, Lypla2, Lyve1,
Magt1, Maob, Map3k12, Marchf6, Mbl1, Mgat1, Mrpl15, Mrpl18, Mrps24, Mrps7, Msl2, Mtarc2, Mtch2, Mterf4, Muc17, Mxd4, Myd88, Myo9a, Ndufa5, Ndufb11, Nedd8, Nfe2l2, Nfib, Nipsnap1, Nme2,
Nme3, Npm1, Nqo1, Nr0b2, Nr1h4, Nt5e, Orm1, Ostf1, Otc, Pabir1, Papola, Pck1, Pdia3, Pdia4, Pdlim1, Pdpk1, Pemt, Perp, Pfdn5, Pgam1, Pgap6, Pgcka1, Pgrmc1, Pitpnb, Plekhb1,
Plpp3, Pnrc1, Polr2g, Prdx4, Proc, Psma1, Psma4, Psma5, Psma6, Psmb2, Psmd2, Psmd6, Psme1, Psmg1, Rab11a, Rab38, Rab5if, Rbis, Rbm25l1, Rbp1, Rcbtb2, Retsat, RGD1564906, RGD1565157, Rnf128,
Rnf139, Rnls, Rpl10, Rpl6, Rpp14, Rps19, Rps20, Rps6, Rps8, Rpsa, Rrp7a, S100a16, S100b, Sar1b, Sc5d, Sec11a, Sec11c, Secisbp2l, Selenof, Serpina10, Slc40a1, Slc7a12, Slk, Snrpel1, Sod1,
Sod2, Sparc, Spcs3, Spp2, Ssx2ip, St3gal6, Stradb, Stt3b, Sub1, Sult1a1, SULT1C1, Sult1e1, Sult2a1, Tarbp2, Tcp1, Tent2, Tfrc, Timm23, Timm8a1, Tm4sf4, Tmed7, Tob2, Tram1, Tsc22d1, Tsc22d3,
Tspan12, Txn1, Txndc12, Ube2b, Ube2r2, Ubl3, Ugdh, Ugt2b15, Unc50, Uqcrh, Use1, Vdac3, Vmp1, Vps29, Vtn, Washc3, Xirp1, Ybx3, Yipf5, Zfp36l1, Zfx

Down-regulated or lower (304):
Stac3, Oxa1l, Atp5mc1, Apoa1, Tmem150a, Shmt2, Rnf10, Mcee, Mgst1, C1qbp, Rps15, Fh, Etfb, Hmgcr, Uox, Gk, Cyp3a23-3a1, Asic3, Stmn1, Chdh, Nptxr, Tmem38b, Ephx2, Kynu, Ca3,
Pxylp1, Hsd17b2, Gamt, Serf2, Rdh5, Nlgn2, Fbxw5, Slc25a20, Tmem134, Isca2, Vkorc1, Bckdhb, Copa, Rarres2, Acaa1b, Serpina3n, Cmbl, Acaa2, Cyb5a, Adora3, Eef2, Plg, Acy1, Hacl1, Sae1,
Psma2, Tpt1, Vdac2, Tubb4b, Azgp1, Dnase1l3, Nr1h3, Atp5mc3, Acadl, Inhbe, Mag, Atp5f1a, Ghdc, Apoc1, Ahcy, C3, Insyn1, Slc22a7, Nit1, Rpl39, Dnajc9, Pyroxd2, CES5, Banf1, Lamtor4,
Haao, Pklr, Slc27a2, Dgat2, Xylb, Tln2, Acadm, Ctdsp1, Cox5a, Stat2, Upb1, Samm50, Ran, Cd8b, Msmo1, Hadhb, Atp5f1c, Cyp4f6, Hsd17b12, Dnpep, Abat, Nop9, Rai14, Akr1a1, Dnajc3,
Slco2b1, Helz2, Mpp1, Pxmp4, Ephx1, Ibsp, Acadvl, Anapc11, Mgat4b, Sumo3, Tars1, Rpl32, Anapc2, Adh1c, Cxcl12, Sult1b1, Phlda3, Fth1, Plbd2, Txndc15, Rps17, Acox2, Gstt3, Faap24, Mat1a,
Fetub, Ppp2r5e, Prelid1, Prodh2, Cebpa, Srsf5, Slc37a4, Sars1, Urah, Serp1, Ldha, Sert1, Ctsh, Eif4a1, Cpeb4, Gcgr, Lrp1, RT1-Da, Psmd13, Eif2s1, Prdx1, Pgls, Rbm8a, Atp6v0b, Manf,
Nap1l4, Tsku, Srsf11, Hspa5, Rpl29, Pon1, Cisd3, Hexa, Mtarc1, Bsg, Tmem205, Dus1l, Taldo1, Rpl35a, Tspan31, Rpl12, Canx, Hrg, Grhpr, Ntmt1, Lamp1, Fam120a, Napa, Ndufa3, Macrod1,
Rnase4, Sypl1, Serpind1, Cpn1, Papss1, Mrps23, Khk, Slc22a1, Tst, Gstm1, Vps51, Mpnd, Pfkfb1, Akr7a3, Ccdc47, Pold4, Dpm2, Fbp1, Slc25a30, Sds, Erp29, Dapk1, Chst10, Sigmar1, Nedd4l,
Pccb, Hmga2, LOC302085, Psme4, Rps11, Abi1, Hp, Cox7b, Emc3, Pts, Snw1, Ube2l6, Prkd3, Fads2, Slc22a18, Stard10, Rpl10a, Rtcb, Swi5, Sdhb, Rdh11, Selenop, Cxcl9, Katnbl1, Zfp638,
Psmb3, G0s2, Dio1, Atp5mc2, Tacr1, Iah1, Atp5f1d, Foxa3, Ybx1, Abcb11, Gbe1, Rps3a, Tnf, Mif, Serping1, Anpep, Asgr2, Ndfip1, Serpini2, Cmpk1, Psmb4, Rpl23, Gsta2, Capn15, Serpina3m,
Spc24, Mgat3, Baat, Epcam, Osgin1, Wdr83os, Mrps5, Eef1b2, Psmc4, Hsd17b10, Cse1l, Adipor2, Cmtr1, Icam1, Dctpp1, Ftcd, Msrb1, Pecr, Tmem14c, Phb2, Cd74, Cdh17, Lcat, Tbca, Rida,
Tpsb2, Amfr, Tmbim6, Rybp, Slc25a3, Nrep, Aldh3a2, Map2k5, Rab17, Cavin3, Tceal8, Glod5, Atp6ap2, Uso1, Kdelr1, Sephs2, Popdc2, Cpb2, Ppp4r3a, Smad5, Fgb, Csad, Selenbp1, Acads, Abcc6,
Cyp3a18, Tollip, Trap1, Slc66a2
